Organism: Homo sapiens
Source: Harmonizome dataset CMAP Signatures of Differentially Expressed Genes for Small Molecules
Set type: small molecule perturbation
Association: gene-small molecule associations by differential expression of gene following small molecule perturbation
Measurement: gene expression by microarray

Increased expression (97):
SCEL ESRRA PRKACA RABEP2 ACTMAP MARS1 OPTN FA2H PFKFB2 ZNF510 PIGO IDH3G THOC5 FGF5 PDGFB GGA2 BAIAP2 JUND RAB11FIP3 DSPP NUFIP1 BSCL2 TRAPPC14 MRPS14 AUH
SIPA1L3 MMRN2 ZNF701 TMT1A IRF2BP1 SCG5 NFKB2 DENND3 GAD1 H2AX TBC1D17 PAX9 AP4S1 KDM5C SLC29A2 RAB27B ZNF467 MON2 ZNF253 PGPEP1 PNPLA4 ARNT NF2 SNAPC4 ERN2
WDTC1 GPR137 FZD7 PRKCE USP34 ABI2 SLC27A3 KIAA1549L MBL1P FOXJ3 PCYT2 PDE8B ZC3H12A CREB3L1 TPP1 CDIP1 BAHCC1 CDH7 H2AC14 FZR1 KLHL20 KYAT1 PDLIM5 PLEKHG6 VPS53
SGSM3 KLF4 TPRA1 TFDP2 AQR IKBKB CCNO ARAP2 LYL1 LNPEP POLR1F ERCC1 LOC202181 GPATCH2L SPRYD7 EDRF1 SLC38A7 ABHD2 SERPINE1 GPALPP1 MXD4 ATF7IP2

Decreased expression (100):
ACTR3B, FER, BTBD2, APLP1, CTAGE9, ZDHHC14, PHKG2, CFAP44, TM7SF2, INCENP, NOL6, DIP2A, TMEM268, CAPN5, ZFP69B, MOCOS, EDIL3, IRF2, GNAZ, NPDC1, TTLL7, METTL25B, KATNIP, SESN1, SAMD9,
XPNPEP3, HIVEP1, FZD3, SIPA1, PLA2G15, SMARCAL1, ZFP36, MB, BICRA, EAF2, H2AC13, PLD3, ZNF282, ERCC5, RAB3A, MAN2B2, SIRT2, AGPAT3, ENTPD3, THBS3, NCS1, RNF126P1, ANXA10, EYA4, MAST3,
OPA3, OLFML2A, PAK6, TAB1, ZNF804A, FAAP24, DDIT4, ANKZF1, AKR1B1, HS1BP3, SLC38A12, ZNF180, CXCL2, SMUG1, ARSJ, CIAO3, MON1B, ZNF574, TMEM209, PRMT7, TUBA3D, GMIP, ZNF623, ZNF770, CCRL2,
ANG, COQ4, KATNA1, ZNF134, CCDC68, UBL4A, TCIRG1, DDX60, ST3GAL5, TBX19, KLC2, PECR, USP5, ZXDC, SNIP1, PEX26, IRF9, IL10RB, POLM, KIAA0753, GPRASP1, PPT2, ROBO3, KCTD15, PPP4R3B

Gene set: alprenolol-7141
